# Niemann-Pick disease Type C DOID-14504 mouse GSE39621 sample 469

Organism: Mus musculus
Source: Enrichr library Disease Perturbations from GEO
Set type: genes differentially expressed in disease samples or models against controls
Resource: http://www.ncbi.nlm.nih.gov/geo/

Up-regulated or higher (310):
2310022B05Rik 2410006H16Rik 2900052N01Rik 9630041G16Rik A130064L14RIK A2m Abca1 Abhd4 Ackr1 Acsbg1 Adgre1 Agt Akr1a1 Alas2 Aldh1a1 Aldoc Anxa5 Apcdd1 Apobec1 Apod Apoe Appl2 Aqp4 Asah1 Atp1a1
Atp1b2 Atp6ap1 Atp6ap2 Atp6v0b Atp6v0c Atp6v0e2 Atp6v1a B2m Bcan Bhlhe22 Bhlhe40 C1qa C1qb C1qbp C1qc C4b Ca4 Cadm4 Cadps2 Calb2 Camk2g Camk2n1 Camk2n2 Capza2 Cbln1
Cbln3 Cbx6 Ccdc136 Ccn2 Cd68 Cd81 Cdk5rap3 Chgb Cic Cirbp Clec7a Clip3 Clu Cndp2 Cnn3 Cox4i1 Cox6a1 Cox7a2l Creg1 Crmp1 Csf1r Cst3 Cstb Ctla2a Ctnnd2
Ctsa Ctsb Ctsd Ctsl Ctss Ctsz Cyba Dab2ip Dazap2 Dbi Dbp Dctn2 Dhrs1 Dnm1 Dynlt1a Ednrb Ei24 Eif3f Erdr1x Fabp5 Fat2 Fau Fbxo2 Fcer1g Fcgr3
Fcrl2 Fnip2 Ftl1 Fxyd1 Fxyd7 Gabarap Gabra6 Gbp3 Gcsh Gdf10 Gfap Gja1 Gjb6 Glmp Gm10293 Gm2a Gm3150 GM3601 Gm5805 Gm8615 Gng3 Gns Golm1 Gpam Gpi1
Gpm6a Gpr37l1 Gpx4 Grina Grm4 Grn H2-D1 H2-K1 H2-L H2-T23 H3f3b Hacd2 Hba-a2 Hbb-b1 Hexa Hexb Hey1 Hk1 Hoxb8 Hpcal1 Ifi27 Ifit3 Ifitm2 Ifitm3 Insig1
Itih3 Itm2a Bri3 Kcnj10 Kcnk9 Kdr Lamp1 Lamp2 Lgals1 Lgals3 Lgals3bp Lgmn LHFP Lilrb4a Lin7a Lmo2 LOC100044627 LOC100504949 LOC630855 Lrig1 Lrrc8a Lxn Ly6c1 Ly86 Lyz1
Lyz2 Man2b1 Mgp Mlc1 Mpeg1 Mrpl30 Mt1 Mt2 Psap Mylip Nap1l5 Nbea Ndufv3 Neurod1 Neurod2 Nfkbia Nme2 Npc2 Nptxr Nr2f1 Nrep Nrgn Nrxn2 Ntm Ntsr2
Oat Olfm1 Id3 Pabpc1 Pagr1a Pdpn Pebp1 Phyhip Pik3ip1 Pip4p1 Pisd-ps1 Pitpnm1 Plce1 Pld3 Plin2 Plpp3 Pltp Ccn3 Ppia Prdx6 Prom1 Psme1 Ptgds Pvalb Pmp22
Rbfox3 Rbm3 Reln Rida Rnase4 Rnaset2b Rpl11 Rpl13a Rpl14 Rpl18a Rpl23 Rpl27a Rpl3 Rpl38 Rpl39 Rpl7a Rps14 Rps18-ps6 Rps27a Rps28 Rragc S100a1 S100a6 S100b Sat1
Scg3 Scrg1 Selenom Selenop Selenow Serpina3n Serpine2 Spp1 Shisa5 Slc17a7 Slc1a2 Slc24a3 Slc25a18 Slc2a1 Slc39a1 Slc3a2 Slc6a20a Slc7a5 Sncb Snhg12 Snhg8 Snrk Snx17 Sparc Sparcl1
Sqle Sqstm1 Stmn2 Strn4 Stx1a Sv2b Tceal9 Tfrc Timp2 Timp3 Tmem160 Tmem176b Tmem256 Tmem86a Tmsb10 Tmsb4x Tpp1 Trim3 Trnp1 Tspan4 Ttr Ttyh3 Tuba1b Tuba4a Tubb5
Tyrobp Uba52 Usp2 Vamp8 Vim Wbp2 Wdr7 Zbtb18 Zfas1 Zic1

Down-regulated or lower (290):
Pgk1, C78339, Nkiras1, Sox2ot, Cldn11, Rheb, Tpst1, Abca8a, Atp5f1e, Fth1, Strip2, Nts, Scn4b, Kctd13, S1pr5, Tac1, Mbp, Mpc2, Eef1a1, Adamts4, Ero1a, Rpl17, Sez6l2, Sgk1, Ina,
Fkbp1a, Kif5b, Calm2, Gng11, Itpr1, Ubl3, Clic4, Evi2a, Ca2, Cycs, Alb, Tmem63a, Smim13, Mog, Pdp1, Bcl11b, Gnal, Ldhb, Chchd10, Tma7, Serinc5, Klhl2, Slain1, Hsp90aa1, Emc10,
Septin4, Tmcc3, Plaat3, Nptn, Ccp110, Rnf7, Rhob, Dynll1, Stmn3, Shisa4, Olfm3, Gpr155, Ermn, Pllp, Phldb1, Gpr37, Tnfaip6, Pkp4, Zdhhc14, Olig2, Gm13648, GM19831, Phlpp1, Ndufs5, Meg3,
Morf4l1-ps1, Tppp, Cnp, Calm1, Atp5mf, Vgf, Grm3, Pde2a, Mal, Cryab, Meis2, Gsn, Prr18, Hpcal4, Ppp1r14a, Mobp, Selenok, Rgs8, Enpp2, Trank1, Gng7, Sh3gl3, Csrp1, Scd2, Vdac3,
Ywhah, Cnih2, Tiam1, Hspa8, Shc3, Hnrnph1, Tecr, Taldo1, Cct6a, Arhgap33, Zcchc12, Septin7, Arln, Vmp1, R3hdm2, Prkcb, Hsph1, Ndrg1, Olig1, Ankrd63, Icmt, Ngef, Atp5f1b, Zcchc18, H2bc13,
Anln, Mapt, Pmch, Efhd1, Dnaja1, Inf2, Rtn1, Osbpl8, Golga7, Gm4076, Snap25, Calr, Epb41l3, Aspa, Hnrnpa2b1, Pacs2, Lamp5, Celf5, Tubb4a, Osbpl1a, Gprasp1, Oaz1, Trf, Ube2d1, Secisbp2l,
Pip4k2a, E330037M01Rik, Cdc42ep1, Tbc1d9b, Gltp, Ndufc1, Hmgn2-ps1, Cartpt, Plppr4, Tmx2, Scg2, Micall1, Rap1a, Pde1b, Cers2, Gm13363, GM19420, Atp2a2, Syt11, Josd2, Sirt2, Plekhb1, Nipa1, G3bp2, Npc1,
Gm6402, Naa38, Smim26, Elmod1, Myrf, BC094435, Aatk, Bcas1, Crh, Mag, Rps15, Dynlrb1, Phactr1, Pcp4l1, Hsp90ab1, Tmbim1, Arrdc3, Hspa4, Gad1, Oaz1-ps, Eif4a2, Shisal1, Stmn4, Dpysl2, Arl2bp,
Chga, Qdpr, Lpar1, Bmerb1, Cmtm5, Ccl27b, Egr1, Gad2, Jakmip3, Armcx2, Arl3, Cox5a, Paip2, Agpat4, Dpy19l1, Psg28, Tmem98, Mup7, Snhg11, Ttll7, Kcnc2, Tmeff2, Map2k1, Gstm5, Lynx1,
Arc, Crym, Dennd5a, Tmco1, C330006P03Rik, C230098O21Rik, Cacna2d3, Cerox1, Aplp1, Fez1, Efnb3, Ptma, Lmo4, Grb14, Eif1, Rgs7bp, Pde8a, Egr3, Serpina1c, Foxg1, Hsp90b1, Mfge8, Mrfap1, Rpn1, Gnai1,
Rapgef4, Ppp1r16b, Gps1, Tmem278, Gm6788, Npy, Resp18, Atp5pb, Vamp2, Rpl4, BC031181, Plp1, Omg, Rps8, Aco2, Psat1, Scg5, Gstp1, Kcnab1, Ca8, Hspa5, Desi1, Kif5a, Acot7, Fa2h,
Tspan2, Slc2a13, Plekhh1, Stmn1, Got1, Inpp5f, Tspan7, Ywhaq, Opalin, Penk, Glrb, Pcp4, Prkar2b, Ugt8a, Rcan2

Study: GSE39621
